# SMARCE1

Organism: Homo sapiens
Source: CM4AI KOLF21J CRISPRi Gene Perturbation Atlas, Harmonizome

Up-regulated genes (393):
PCDHB9, COL19A1, ABCF3, PCDHA1, DBX2, PCDHAC1, PRELID3A, MYO1G, ARHGDIG, CELF3, CLCA1, NHLRC4, RAB10, BEND4, TGIF2, RCAN2, CHI3L2, CDH9, MYOT, DACH2, PNRC1, IDI2, SATB2, RBP1, MAP2,
FIBIN, LRRC4C, SHOX, RAP2B, CNGB1, USPL1, DCAF5, DIO3, EFCAB8, CRYGB, JAZF1, DSEL, SRRM2, POLR2G, PAK3, PREPL, GNG13, NPSR1, TSLIG3A, MTF2, CXorf58, LGI1, SOX18, TMSB4X, LSMEM1,
MTUS1, FBXO47, C14orf39, ACOT6, ISLR, LINGO2, SP8, WDR31, ZNF726, IDH3B, C4orf17, ARHGAP20, DIMT1, SLC44A5, GOLGA8M, CDK6, PREP, PENK, TAS2R42, ZNF408, NLGN1, MESP2, SIM1, TEKT1, SOST,
EBF3, CALB1, SLC10A6, SPATS2L, TRIR, NT5C3B, TBC1D26, SULT2A1, PSPC1, AFF3, KRIT1, LDB2, G6PD, ZNF177, TFF2, ZNF552, ALG9, PTH1R, NAV3, AGBL2, DISP1, TFPI, SUGP2, AKAP7, UCN3,
PTGER4, MS4A6E, CCDC13, CAMKMT, MIB2, NAT10, ZC3H12D, SLX1B, CDKN1B, SPEM2, ENC1, BRI3BP, CRYGA, PPP1R14D, TCN1, AQP10, PPP1R12B, DMBT1, KAT7, ST6GALNAC2, TDRD9, ZNF852, ERBB3, SLC12A9, ZIC1,
SRRM4, LRRC74B, SEL1L2, TAPT1, ABCC11, OR2D2, P2RY2, LRRC70, CHST9, SMYD1, MECOM, NANOGNB, PLAC8, SLC2A5, NEUROD1, LATS1, PHLDB2, GNAS, CA2, EMP1, FZD1, ARRDC2, LYZ, SPAG8, ANOS1,
ZNF222, BMPR1A, B4GALT1, EGR1, ENTPD3, MTA3, ITSN1, RPP38, GPR150, VASH2, PRODH2, SLC22A13, LRRN4, DYRK2, PLPP1, FRK, CYP3A4, ADAMTS9, PDE10A, SLC9C1, AKAP8, SHISA8, IFITM5, CNTN1, SYNE2,
LAMB2, NR6A1, APOBEC3D, NNMT, POLE, NTRK1, HIGD1C, IL12A, CYGB, CHD7, BAZ2B, ITIH6, P2RY6, TUBA3D, DRC5, LGR4, ZNF273, LYN, STX4, OR5B12, TDRD3, CATSPER3, TEAD3, BIRC3, ASB9,
FAM222B, CHRNA7, ZNF717, AVPR1A, ETV1, IRF5, SOX5, AMIGO3, KCNN2, MAN2A1, DCTN1, SYCP2, ANXA13, KCND2, NXPE2, ZC3H11C, B3GAT2, ITPR2, LDHC, TRIM7, LHX8, ZNF385B, NLGN4X, ST6GALNAC1, LIG3,
CEP162, VPS50, GNLY, FGFR1OP2, ZNF467, LTB4R2, MPDZ, CDCP2, PTF1A, ARL13A, ZKSCAN8, TSSK3, SIGIRR, IFITM10, NTRK3, MLLT6, PSMA8, MOV10, APOL6, GOLGA8Q, SLC44A3, SMIM38, OR8G3, FRZB, NF1,
PPP2R3C, TMEM191B, DKK1, FYB1, ANXA10, HTR2C, UBR5, CTTNBP2, HTR1D, ADAMTS6, LILRB3, CBLN3, SEMA6A, FGF13, RGPD1, GLCCI1, MYOC, DNMT3B, FAM241A, OPTC, TRHDE, POTEJ, XKR4, SPON2, GPR22,
FAM135B, PIGH, SCN9A, CTAGE4, HMCN1, IL2RA, SPDYE8, ROBO1, DNAJC3, ANP32B, TMED8, KCNE1, B3GALT5, DAB1, FAM163A, FNDC1, SFPQ, RALYL, NRXN1, CHRNA6, CASKIN1, OPRL1, BRMS1L, KBTBD13, INHBB,
WWOX, PADI2, SLC26A1, ACP6, NAB1, LYZL1, JAK2, OGFOD2, OR2A42, PCDHGA9, SEMA5A, HMGCLL1, SLC36A2, GPX8, MAGI2, ADCY6, IRX5, LYNX1, TRAF3IP3, FAT4, CNKSR3, FOXP1, NUP188, PPP2R2B, MAS1,
HLA-G, FES, LRRC37B, CACNB4, RMND5B, ABCA5, CRACDL, AMZ2, NSUN6, PCDH7, MKRN3, CGB7, XRCC2, ACAN, PLXDC2, IQCJ, ARHGAP28, ID2, OLIG3, CDKN2A, ABCC9, KLF2, HSP90AA1, NGB, TMEM176A,
C16orf78, R3HDML, PHYH, GALP, KCNJ9, SDK2, SYT1, DAND5, SLC5A11, GJA3, DDX43, P2RX7, XPNPEP2, CRYBB3, EPHA3, LRFN5, CADM2, CISD1, HTR1A, RLN1, PGAP1, CHRDL2, PHTF1, CRB1, KLHL4,
USP54, FOXD1, SLC16A10, ZFP36L1, TBX3, RPRM, TRPM4, GNA14, LHX4, DPPA4, ANGPT4, CYBC1, LAMTOR5, BLTP1, EFNB2, SOX4, NEGR1, PRDX6
